# Delamanid_SNU-1

Organism: Homo sapiens
Source: Harmonizome dataset Tahoe Therapeutics Tahoe 100M Perturbation Atlas
Set type: drug perturbation
Association: gene-drug perturbation associations by differential expression of gene following drug perturbation
Measurement: gene expression by RNA-seq

Delamanid perturbation in SNU-1 cell line (Tahoe Therapeutics)

Increased expression (100):
- TMSB4X (thymosin beta 4 X-linked)
- EEF2 (eukaryotic translation elongation factor 2)
- EIF4A2 (eukaryotic translation initiation factor 4A2)
- FLNB (filamin B)
- SRRM2 (serine/arginine repetitive matrix 2)
- RPL3 (ribosomal protein L3)
- PTMA (prothymosin alpha)
- PDE4B (phosphodiesterase 4B)
- ACTG1 (actin gamma 1)
- PPP1R15A (protein phosphatase 1 regulatory subunit 15A)
- CAMTA1 (calmodulin binding transcription activator 1)
- FBLN2 (fibulin 2)
- HSPA8 (heat shock protein family A (Hsp70) member 8)
- EZR (ezrin)
- PRELID2 (PRELI domain containing 2)
- EEF1A1 (eukaryotic translation elongation factor 1 alpha 1)
- HSPA9 (heat shock protein family A (Hsp70) member 9)
- ENO2 (enolase 2)
- PLEKHA4 (pleckstrin homology domain containing A4)
- GNPDA1 (glucosamine-6-phosphate deaminase 1)
- CALR (calreticulin)
- EIF4B (eukaryotic translation initiation factor 4B)
- APP (amyloid beta precursor protein)
- PLXNA1 (plexin A1)
- HDAC9 (histone deacetylase 9)
- TMEM65 (transmembrane protein 65)
- GBE1 (1,4-alpha-glucan branching enzyme 1)
- SAMD4A (sterile alpha motif domain containing 4A)
- MYOF (myoferlin)
- TBC1D22A (TBC1 domain family member 22A)
- ARHGEF10 (Rho guanine nucleotide exchange factor 10)
- HIVEP2 (HIVEP zinc finger 2)
- RPL7A (ribosomal protein L7a)
- PPP3CA (protein phosphatase 3 catalytic subunit alpha)
- EEF1G (eukaryotic translation elongation factor 1 gamma)
- CSF1 (colony stimulating factor 1)
- AGAP1 (ArfGAP with GTPase domain, ankyrin repeat and PH domain 1)
- SPTBN1 (spectrin beta, non-erythrocytic 1)
- DUSP4 (dual specificity phosphatase 4)
- GLI2 (GLI family zinc finger 2)
- SOX6 (SRY-box transcription factor 6)
- LOXL3 (lysyl oxidase like 3)
- CEP250 (centrosomal protein 250)
- NFKB2 (nuclear factor kappa B subunit 2)
- EHBP1L1 (EH domain binding protein 1 like 1)
- DENND1A (DENN domain containing 1A)
- DNAJC5 (DnaJ heat shock protein family (Hsp40) member C5)
- AHNAK (AHNAK nucleoprotein)
- YEATS2 (YEATS domain containing 2)
- AMOTL2 (angiomotin like 2)
- MKI67 (marker of proliferation Ki-67)
- PRPF38B (pre-mRNA processing factor 38B)
- NFE2L1 (NFE2 like bZIP transcription factor 1)
- GFPT1 (glutamine--fructose-6-phosphate transaminase 1)
- GSE1 (Gse1 coiled-coil protein)
- ASPHD1 (aspartate beta-hydroxylase domain containing 1)
- EIF4H (eukaryotic translation initiation factor 4H)
- ANKRD36B (ankyrin repeat domain 36B)
- VEGFA (vascular endothelial growth factor A)
- PTTG1IP (PTTG1 interacting protein)
- HOOK2 (hook microtubule tethering protein 2)
- FAT1 (FAT atypical cadherin 1)
- RPS4Y1 (ribosomal protein S4 Y-linked 1)
- SPTAN1 (spectrin alpha, non-erythrocytic 1)
- CD47 (CD47 molecule)
- DSCAM (DS cell adhesion molecule)
- LPP (LIM domain containing preferred translocation partner in lipoma)
- FAM13A (family with sequence similarity 13 member A)
- BNIP3 (BCL2 interacting protein 3)
- MICAL2 (microtubule associated monooxygenase, calponin and LIM domain containing 2)
- ANXA3 (annexin A3)
- FLNA (filamin A)
- ZEB1 (zinc finger E-box binding homeobox 1)
- SF3A1 (splicing factor 3a subunit 1)
- CTIF (cap binding complex dependent translation initiation factor)
- UNC13A (unc-13 homolog A)
- TRIM44 (TRIM family member 44)
- BRD2 (bromodomain containing 2)
- MAFF (MAF bZIP transcription factor F)
- PDGFC (platelet derived growth factor C)
- POLR2A (RNA polymerase II subunit A)
- SFTPA2 (surfactant protein A2)
- HDLBP (high density lipoprotein binding protein)
- TPM4 (tropomyosin 4)
- SUPT5H (SPT5 homolog, DSIF elongation factor subunit)
- PMM2 (phosphomannomutase 2)
- ZMIZ1 (zinc finger MIZ-type containing 1)
- ANKRD36 (ankyrin repeat domain 36)
- HUWE1 (HECT, UBA and WWE domain containing E3 ubiquitin protein ligase 1)
- ARFGAP1 (ARF GTPase activating protein 1)
- DYNC1H1 (dynein cytoplasmic 1 heavy chain 1)
- CASC3 (CASC3 exon junction complex subunit)
- CACNB4 (calcium voltage-gated channel auxiliary subunit beta 4)
- SFPQ (splicing factor proline and glutamine rich)
- FNIP1 (folliculin interacting protein 1)
- GOLGA3 (golgin A3)
- MYL6 (myosin light chain 6)
- CRIM1 (cysteine rich transmembrane BMP regulator 1)
- RPL4 (ribosomal protein L4)
- ADAM10 (ADAM metallopeptidase domain 10)

Decreased expression (100):
- HSPA5 (heat shock protein family A (Hsp70) member 5)
- GAPDH (glyceraldehyde-3-phosphate dehydrogenase)
- RPS6 (ribosomal protein S6)
- TPT1 (tumor protein, translationally-controlled 1)
- ERO1A (endoplasmic reticulum oxidoreductase 1 alpha)
- S100A6 (S100 calcium binding protein A6)
- SCD (stearoyl-CoA desaturase)
- RPLP0 (ribosomal protein lateral stalk subunit P0)
- RPL34 (ribosomal protein L34)
- HSP90B1 (heat shock protein 90 beta family member 1)
- RPLP1 (ribosomal protein lateral stalk subunit P1)
- PFN1 (profilin 1)
- RPLP2 (ribosomal protein lateral stalk subunit P2)
- RPS8 (ribosomal protein S8)
- RPS13 (ribosomal protein S13)
- RPL31 (ribosomal protein L31)
- PKM (pyruvate kinase M1/2)
- RPL35A (ribosomal protein L35a)
- NAP1L1 (nucleosome assembly protein 1 like 1)
- S100A4 (S100 calcium binding protein A4)
- RPL27A (ribosomal protein L27a)
- CITED2 (Cbp/p300 interacting transactivator with ED-rich tail 2)
- RPS24 (ribosomal protein S24)
- RPS19 (ribosomal protein S19)
- ZNF292 (zinc finger protein 292)
- HSP90AA1 (heat shock protein 90 alpha family class A member 1)
- RPS25 (ribosomal protein S25)
- TAF1D (TATA-box binding protein associated factor, RNA polymerase I subunit D)
- RPS27A (ribosomal protein S27a)
- HSPD1 (heat shock protein family D (Hsp60) member 1)
- RPS21 (ribosomal protein S21)
- RPS12 (ribosomal protein S12)
- RBM39 (RNA binding motif protein 39)
- MATR3 (matrin 3)
- HSPH1 (heat shock protein family H (Hsp110) member 1)
- FOXP1 (forkhead box P1)
- ARL6IP1 (ARL6 interacting reticulophagy regulator 1)
- JMJD1C (jumonji domain containing 1C)
- RPL12 (ribosomal protein L12)
- TAX1BP1 (Tax1 binding protein 1)
- RPS2 (ribosomal protein S2)
- S100A9 (S100 calcium binding protein A9)
- RPS23 (ribosomal protein S23)
- RPL11 (ribosomal protein L11)
- RPS16 (ribosomal protein S16)
- RPL5 (ribosomal protein L5)
- FAM162A (family with sequence similarity 162 member A)
- RPL26 (ribosomal protein L26)
- MKLN1 (muskelin 1)
- RPL36A (ribosomal protein L36a)
- PABPC1 (poly(A) binding protein cytoplasmic 1)
- CALM2 (calmodulin 2)
- LDHA (lactate dehydrogenase A)
- PDIA3 (protein disulfide isomerase family A member 3)
- S100A10 (S100 calcium binding protein A10)
- PHLDA1 (pleckstrin homology like domain family A member 1)
- ARID4B (AT-rich interaction domain 4B)
- NAMPT (nicotinamide phosphoribosyltransferase)
- RPS20 (ribosomal protein S20)
- GNAS (GNAS complex locus)
- LCORL (ligand dependent nuclear receptor corepressor like)
- NAA15 (N-alpha-acetyltransferase 15, NatA auxiliary subunit)
- RACK1 (receptor for activated C kinase 1)
- RPL30 (ribosomal protein L30)
- LOC112694756 (uncharaterized LOC112694756)
- HMGA1 (high mobility group AT-hook 1)
- CTNNB1 (catenin beta 1)
- NOP58 (NOP58 ribonucleoprotein)
- RTN3 (reticulon 3)
- TCF12 (transcription factor 12)
- ATP1B3 (ATPase Na+/K+ transporting subunit beta 3)
- ZNF207 (zinc finger protein 207)
- RPL28 (ribosomal protein L28)
- RPS29 (ribosomal protein S29)
- HP1BP3 (heterochromatin protein 1 binding protein 3)
- DSTN (destrin, actin depolymerizing factor)
- SERPINB1 (serpin family B member 1)
- ATF4 (activating transcription factor 4)
- TXNRD1 (thioredoxin reductase 1)
- ASH1L (ASH1 like histone lysine methyltransferase)
- EIF1 (eukaryotic translation initiation factor 1)
- RPL7 (ribosomal protein L7)
- SLC25A5 (solute carrier family 25 member 5)
- RPL17-C18orf32 (RPL17-C18orf32 readthrough)
- NT5C2 (5'-nucleotidase, cytosolic II)
- EML4 (EMAP like 4)
- MARCHF6 (membrane associated ring-CH-type finger 6)
- TNRC6B (trinucleotide repeat containing adaptor 6B)
- RPS5 (ribosomal protein S5)
- RSL1D1 (ribosomal L1 domain containing 1)
- RPS28 (ribosomal protein S28)
- USP34 (ubiquitin specific peptidase 34)
- RLF (RLF zinc finger)
- HMGB1 (high mobility group box 1)
- FTL (ferritin light chain)
- RHOA (ras homolog family member A)
- TMSB10 (thymosin beta 10)
- IARS1 (isoleucyl-tRNA synthetase 1)
- GNL3 (G protein nucleolar 3)
- ITFG1 (integrin alpha FG-GAP repeat containing 1)
